# quercetin-917

Organism: Homo sapiens
Source: Harmonizome dataset CMAP Signatures of Differentially Expressed Genes for Small Molecules
Set type: small molecule perturbation
Association: gene-small molecule associations by differential expression of gene following small molecule perturbation
Measurement: gene expression by microarray

Increased expression (98):
- ABO (ABO, alpha 1-3-N-acetylgalactosaminyltransferase and alpha 1-3-galactosyltransferase)
- ACE (angiotensin I converting enzyme)
- ADAM2 (ADAM metallopeptidase domain 2)
- APOE (apolipoprotein E)
- ARHGEF4 (Rho guanine nucleotide exchange factor 4)
- ARID3B (AT-rich interaction domain 3B)
- ARK2N (arkadia (RNF111) N-terminal like PKA signaling regulator 2N)
- ATP6V0E1 (ATPase H+ transporting V0 subunit e1)
- ATRX (ATRX chromatin remodeler)
- BLTP1 (bridge-like lipid transfer protein family member 1)
- CACNA1H (calcium voltage-gated channel subunit alpha1 H)
- CASP1 (caspase 1)
- CBLIF (cobalamin binding intrinsic factor)
- CDKAL1 (CDKAL1 threonylcarbamoyladenosine tRNA methylthiotransferase)
- CLCF1 (cardiotrophin like cytokine factor 1)
- CRYGC (crystallin gamma C)
- CSGALNACT1 (chondroitin sulfate N-acetylgalactosaminyltransferase 1)
- DACH1 (dachshund family transcription factor 1)
- DCAKD (dephospho-CoA kinase domain containing)
- DEF6 (DEF6 guanine nucleotide exchange factor)
- DNAJB5 (DnaJ heat shock protein family (Hsp40) member B5)
- DOCK3 (dedicator of cytokinesis 3)
- DSC3 (desmocollin 3)
- EHD2 (EH domain containing 2)
- EPHB2 (EPH receptor B2)
- FBXO2 (F-box protein 2)
- FBXO38 (F-box protein 38)
- FGFR3 (fibroblast growth factor receptor 3)
- FLRT3 (fibronectin leucine rich transmembrane protein 3)
- FOXL1 (forkhead box L1)
- GM2A (ganglioside GM2 activator)
- GPATCH2L (G-patch domain containing 2 like)
- GSPT1 (G1 to S phase transition 1)
- HERC3 (HECT and RLD domain containing E3 ubiquitin protein ligase 3)
- HLA-DOA (major histocompatibility complex, class II, DO alpha)
- HOXD13 (homeobox D13)
- HSPB6 (heat shock protein family B (small) member 6)
- HTR7 (5-hydroxytryptamine receptor 7)
- IBA57 (iron-sulfur cluster assembly factor IBA57)
- IFT25 (intraflagellar transport 25)
- IL23A (interleukin 23 subunit alpha)
- INKA2 (inka box actin regulator 2)
- KCTD12 (potassium channel tetramerization domain containing 12)
- LHX6 (LIM homeobox 6)
- LINC03124 (long independently transcribed non-coding RNA 3124)
- MAFF (MAF bZIP transcription factor F)
- MAFK (MAF bZIP transcription factor K)
- MAP1A (microtubule associated protein 1A)
- MAPK14 (mitogen-activated protein kinase 14)
- MBTPS2 (membrane bound transcription factor peptidase, site 2)
- MED25 (mediator complex subunit 25)
- MSL3 (MSL complex subunit 3)
- MTMR3 (myotubularin related protein 3)
- NEBL (nebulette)
- NF2 (NF2, moesin-ezrin-radixin like (MERLIN) tumor suppressor)
- OASL (2'-5'-oligoadenylate synthetase like)
- PDE4DIP (phosphodiesterase 4D interacting protein)
- PLCB1 (phospholipase C beta 1)
- PLTP (phospholipid transfer protein)
- PRKCI (protein kinase C iota)
- PRLR (prolactin receptor)
- PYY2 (peptide YY 2 (pseudogene))
- RAB6A (RAB6A, member RAS oncogene family)
- RCOR3 (REST corepressor 3)
- RNF122 (ring finger protein 122)
- RNF6 (ring finger protein 6)
- ROCK2 (Rho associated coiled-coil containing protein kinase 2)
- RRN3P1 (RRN3 pseudogene 1)
- RUNX1 (RUNX family transcription factor 1)
- SERPINE1 (serpin family E member 1)
- SH3BP2 (SH3 domain binding protein 2)
- SIGLEC15 (sialic acid binding Ig like lectin 15)
- SIGLEC8 (sialic acid binding Ig like lectin 8)
- SLC16A3 (solute carrier family 16 member 3)
- SOX4 (SRY-box transcription factor 4)
- SPATA1 (spermatogenesis associated 1)
- SPATS2L (spermatogenesis associated serine rich 2 like)
- SPTBN1 (spectrin beta, non-erythrocytic 1)
- STAG3L4 (STAG3 cohesin complex component like 4 (pseudogene))
- STS (steroid sulfatase)
- TAF4B (TATA-box binding protein associated factor 4b)
- TAF6L (TATA-box binding protein associated factor 6 like)
- TBX3 (T-box transcription factor 3)
- TENM4 (teneurin transmembrane protein 4)
- TMEM158 (transmembrane protein 158)
- TMPRSS4 (transmembrane serine protease 4)
- TNFAIP1 (TNF alpha induced protein 1)
- TPM2 (tropomyosin 2)
- TRAPPC9 (trafficking protein particle complex subunit 9)
- UBXN1 (UBX domain protein 1)
- UTP18 (UTP18 small subunit processome component)
- VARS1 (valyl-tRNA synthetase 1)
- VAV2 (vav guanine nucleotide exchange factor 2)
- ZNF211 (zinc finger protein 211)
- ZNF682 (zinc finger protein 682)
- ZNF816 (zinc finger protein 816)
- ZNF821 (zinc finger protein 821)
- ZZEF1 (zinc finger ZZ-type and EF-hand domain containing 1)

Decreased expression (97):
- ABCA5 (ATP binding cassette subfamily A member 5)
- ADCY6 (adenylate cyclase 6)
- ADPRM (ADP-ribose/CDP-alcohol diphosphatase, manganese dependent)
- ANKRD36B (ankyrin repeat domain 36B)
- ARID3A (AT-rich interaction domain 3A)
- ATP13A2 (ATPase cation transporting 13A2)
- AUNIP (aurora kinase A and ninein interacting protein)
- BBC3 (BCL2 binding component 3)
- CARD8 (caspase recruitment domain family member 8)
- CDC42EP1 (CDC42 effector protein 1)
- CEBPA (CCAAT enhancer binding protein alpha)
- CENPO (centromere protein O)
- CFD (complement factor D)
- CHKB (choline kinase beta)
- CHMP6 (charged multivesicular body protein 6)
- CLDN9 (claudin 9)
- CORT (cortistatin)
- DMTN (dematin actin binding protein)
- DRC8 (dynein regulatory complex subunit 8)
- DTX4 (deltex E3 ubiquitin ligase 4)
- F8 (coagulation factor VIII)
- FBXO22 (F-box protein 22)
- FKBP10 (FKBP prolyl isomerase 10)
- FKBP14 (FKBP prolyl isomerase 14)
- FLJ22184
- GFOD1 (Gfo/Idh/MocA-like oxidoreductase domain containing 1)
- GTF2H2B (general transcription factor IIH subunit 2B (pseudogene))
- GTF2H3 (general transcription factor IIH subunit 3)
- GUSBP3 (GUSB pseudogene 3)
- IFT22 (intraflagellar transport 22)
- IL17RA (interleukin 17 receptor A)
- JADE1 (jade family PHD finger 1)
- KDM7A (lysine demethylase 7A)
- KIAA0319L (KIAA0319 like)
- KLHL27 (kelch like family member 27)
- L2HGDH (L-2-hydroxyglutarate dehydrogenase)
- LOC100272216
- LYPD1 (LY6/PLAUR domain containing 1)
- MAFG (MAF bZIP transcription factor G)
- MAP3K3 (mitogen-activated protein kinase kinase kinase 3)
- MATK (megakaryocyte-associated tyrosine kinase)
- MCOLN1 (mucolipin TRP cation channel 1)
- MNS1 (meiosis specific nuclear structural 1)
- MPI (mannose phosphate isomerase)
- MRPS18C (mitochondrial ribosomal protein S18C)
- OPA3 (outer mitochondrial membrane lipid metabolism regulator OPA3)
- OR7E47P (olfactory receptor family 7 subfamily E member 47 pseudogene)
- PAQR6 (progestin and adipoQ receptor family member 6)
- PHACTR4 (phosphatase and actin regulator 4)
- PLA2G15 (phospholipase A2 group XV)
- PLCG2 (phospholipase C gamma 2)
- POLH (DNA polymerase eta)
- POLR1B (RNA polymerase I subunit B)
- PRPH (peripherin)
- PTK6 (protein tyrosine kinase 6)
- RBM42 (RNA binding motif protein 42)
- RHPN1-AS1 (RHPN1 antisense RNA 1)
- ROBO1 (roundabout guidance receptor 1)
- RPGR (retinitis pigmentosa GTPase regulator)
- SART1 (spliceosome associated factor 1, recruiter of U4/U6.U5 tri-snRNP)
- SCAI (suppressor of cancer cell invasion)
- SETD6 (SET domain containing 6, protein lysine methyltransferase)
- SGTA (small glutamine rich tetratricopeptide repeat co-chaperone alpha)
- SLC12A7 (solute carrier family 12 member 7)
- SLC25A23 (solute carrier family 25 member 23)
- SMARCD3 (SWI/SNF related BAF chromatin remodeling complex subunit D3)
- SNIP1 (Smad nuclear interacting protein 1)
- SPATA7 (spermatogenesis associated 7)
- ST3GAL1 (ST3 beta-galactoside alpha-2,3-sialyltransferase 1)
- STAG3L1 (STAG3 cohesin complex component like 1 (pseudogene))
- SUZ12P1 (SUZ12 pseudogene 1)
- SYBU (syntabulin)
- THAP7 (THAP domain containing 7)
- THNSL1 (threonine synthase like 1)
- TMC5 (transmembrane channel like 5)
- TMEM183A (transmembrane protein 183A)
- TRABD (TraB domain containing)
- TRAPPC13 (trafficking protein particle complex subunit 13)
- UBQLN4 (ubiquilin 4)
- UNKL (unk like zinc finger)
- USB1 (U6 snRNA biogenesis phosphodiesterase 1)
- VASH1 (vasohibin 1)
- ZBTB48 (zinc finger and BTB domain containing 48)
- ZKSCAN3 (zinc finger with KRAB and SCAN domains 3)
- ZNF160 (zinc finger protein 160)
- ZNF189 (zinc finger protein 189)
- ZNF268 (zinc finger protein 268)
- ZNF35 (zinc finger protein 35)
- ZNF408 (zinc finger protein 408)
- ZNF430 (zinc finger protein 430)
- ZNF510 (zinc finger protein 510)
- ZNF7 (zinc finger protein 7)
- ZNF721 (zinc finger protein 721)
- ZNF76 (zinc finger protein 76)
- ZNF778 (zinc finger protein 778)
- ZNF85 (zinc finger protein 85)
- ZNF91 (zinc finger protein 91)
